# amrinone-3465

Organism: Homo sapiens
Source: Harmonizome dataset CMAP Signatures of Differentially Expressed Genes for Small Molecules
Set type: small molecule perturbation
Association: gene-small molecule associations by differential expression of gene following small molecule perturbation
Measurement: gene expression by microarray

Increased expression (98):
ARHGEF12 ATOSB ATP11A B3GNT3 BMP2K CDK19 COL11A2 CRKL CYRIB DDR1-DT DDX52 EPOR FBLN1 FBXW7 FILIP1L FOSL1 GABRA2 GFER GM2A GPATCH4 H1-3 HLA-C HR IGFBP5 KDM4C
LAMP1 LDB1 LHX6 LMNB1 MAP4K1 MCOLN1 MDM2 MOCS1 MPZL2 MRTFA MSX2 MYO1E MYOF NAB2 NDE1 NEK9 NME5 NOL12 ODAD2 ORAI2 PADI1 PAWR PBXIP1 PCDHB13 PHLDB1
PIGN PIM2 PLA2G1B PLA2G2A PMS2P3 PPIL2 PSEN2 PVR PYCR3 RAB6A RAD52 RB1 RECQL5 RHBG RNASEL RPL13P5 RRP12 S100A12 SAFB2 SH2B1 SLC19A1 SLC24A3 SLC7A2 SRPX STK17A
TAPBP TBX19 TEP1 TFE3 TFPI THAP9 TLE1 TM2D1 TMEM63A TMT1A TNFAIP2 TRAF2 TTC9 USB1 USP19 VEGFB WWP2 ZFYVE9 ZNF137P ZNF573 ZNF778 ZNF862 ZSCAN2

Decreased expression (98):
ABLIM3, ACTL8, AP1G2, ASAP1-IT1, ASPSCR1, BAG4, BCL2L13, BFSP1, C14orf132, CABYR, CAPRIN2, CCDC69, CENPO, CENPT, CEP170B, CLCN2, CNGB3, CNPY3, CPSF7, CST6, DEAF1, DGCR11, DHX35, FAM131A, FBXO46,
FCHO1, FKBP5, FLT4, FRK, GCNT2, GIT1, GNL3LP1, GPR143, GTF3C5, H2BC10, HMG20A, IGSF1, KATNBL1, KCNK12, KCTD15, KDM7A, KLC2, LIG3, LIG4, LMBR1L, LPAR4, LZTFL1, MAB21L4, MAST3, MBTD1,
MECR, MTCL1, NECAB3, NPY1R, NR1H2, NUS1P3, PARP16, PEX26, PGPEP1, PITX2, PLA2G3, PRICKLE3, RASAL1, RCBTB1, RPAP1, RWDD3, SEMA4A, SIRT6, SKA1, SLC12A9, SLC2A8, SLC36A1, SLC38A12, SNAPC2, SNX15,
SPINK4, SRD5A3, ST3GAL5, STAG3L1, STIMATE, SUZ12P1, TBC1D19, TBC1D31, TEAD3, TIMM50, TMA16, TRMT2A, TRNAU1AP, TSPAN15, UNC119, VPS37B, WDR7, XAB2, ZBTB48, ZMYM1, ZNF282, ZNF324, ZNF696
